# TPO

Organism: Homo sapiens
Source: PTMsigDB
Category: sites that change under a treatment, curated by PhosphoSitePlus

Proteins with sites that go up (3):
- AKT1 (AKT serine/threonine kinase 1): S473 up; T308 up; PMID 17827393, 10874027, 17200115
- MAPK1 (mitogen-activated protein kinase 1): T185 up; Y187 up; PMID 12356731, 17200115
- MAPK3 (mitogen-activated protein kinase 3): T202 up; Y204 up; PMID 12356731, 17200115
